# Jmjd1A Aggressiveness Up-Regulating Runx3 GSE145105 1

Organism: Homo sapiens
Source: Enrichr library RNAseq Automatic GEO Signatures Human
Set type: genes differentially expressed between conditions of a GEO RNA-seq study

Up-regulated or higher (250):
A2M, AC138969.4, ACKR3, ADCY3, ADGRL1, ADM2, AHRR, AJUBA, AL034550.1, ALPG, ALPP, ALX4, ANTXR2, APLP1, APLP2, AR, ARFGEF3, ARHGEF4, ARRDC4, ASNS, ATP6AP1, BGN, C12orf57, C1R, C1S,
CA12, CARD14, CASP9, CCDC127, CCN5, CCND1, CD248, CD55, CD83, CDKN1B, CDX2, CFI, CH507-42P11.8, CHAC1, CLSTN1, CLSTN3, CMTM3, COL15A1, COL1A1, COL3A1, CPVL, CREBL2, CSF2RA, CT45A10, CTH,
CXCL16, CYB5R2, DACT2, DCN, DET1, DOK7, DUSP9, EFR3B, EGFLAM, EIF1, ELOVL4, EMB, EMP1, ERAP1, ERC1, ERP29, ERRFI1, ETV4, ETV5, FAM167A, FAM171A1, FAM43B, FARP1, FBLN2, FBN2,
FKBP4, FKBP9, FMOD, FOLR1, FOXF2, FOXJ2, FTH1, FYN, G0S2, GABRA3, GAGE12H, GATA4, GBP1, GDA, GDF15, GLB1L2, GLI2, GNAL, GNB1, GNB5, GPT2, HAX1, HCAR3, HEG1, HEXA,
HHIPL2, HLA-F, HS6ST2, ID3, IFFO1, IGFBP3, IGFBP4, IL18, INHBE, IRAK1, IRAK3, IRF2BP2, ISG15, ITFG2, JDP2, JOSD1, JPH3, KCNH5, KCTD15, KIF21B, KIF26A, KIRREL1, KLHL21, KMT2D, KMT5A,
KRT7, KRT81, L1CAM, LAMB3, LAMC3, LHFPL6, LIMK2, LINC02693, LMO4, LRP4, LSR, MAGEA6, MAGEH1, MBD3, MECP2, MEGF6, MEIOB, MLXIPL, MMP14, MSRA, MUC16, MYLK3, MYO5B, NCCRP1, NCK2,
NDRG1, NEO1, NFIL3, NIBAN1, NNMT, NOP2, NPDC1, NPIPA1, NPR1, NPTX1, NPTXR, NUPR1, OASL, OBSCN, OGT, PAPPA, PARVA, PCDH1, PCK2, PCSK1, PCSK6, PEX5, PHB2, PHGDH, PITX1,
PKD1, PLBD1, PNMA2, PSAT1, PTK2, PTK7, PTPRN, RANGRF, RERG, RHOBTB3, RIMKLB, RIMS4, ROR2, RP11-1212A22.1, RP11-958N24.1, RPLP0, RPS4X, SAMD11, SARM1, SARS1, SELENOP, SEPTIN3, SERPINH1, SESN2, SEZ6L2,
SH3PXD2A, SHROOM2, SIPA1L1, SLC2A3, SLC44A2, SLC47A1, SLC7A5, SMAD6, SNED1, SNHG32, SNTB1, SORCS2, SORL1, SPEN, SPESP1, SPTBN4, ST6GAL1, STC2, STOX2, SVEP1, SYNE2, TBC1D16, TBX3, TC2N, TDRD9,
TLN2, TMEM63C, TMPRSS3, TNFAIP2, TNFRSF9, TNNT1, TP53I11, TPI1, TRABD2A, TRIB3, TSC22D3, TSPAN3, TSPAN9, TUB, TXNIP, UCHL1, UNC13A, UNC5B, VEGFA, WNK1, YARS1, ZNF229, ZNF395, ZNF618, ZNF862

Down-regulated or lower (250):
ABCB6, ABCC2, ABCC4, ABHD17C, ACO1, ADGRG3, AFAP1, AKAP12, AKR1B1, AKR1C1, AKR1C2, ALPI, AMOTL1, ANGPTL2, ANKH, ANXA1, ANXA4, ANXA6, ARHGAP18, ARHGAP31, ARNT2, ATOSB, ATXN1, B3GNT3, BCHE,
BDKRB2, BIRC7, BSCL2, BTN2A2, BTN3A1, BTN3A2, C11orf86, CALB1, CALB2, CALM3, CAPG, CCDC88A, CDH19, CDK1, CEP55, CFAP36, CFL2, CHRNA9, CISD1, CNN3, CNTN1, COL4A1, COL4A2, COL4A4, COL5A2,
COL5A3, COPS8, CORO6, CRABP2, CREB3L2, CRYBG1, CSDC2, CTD-2311M21.2, CTR9, CTSC, CYB561, DAAM1, DCAF6, DDAH2, DMBT1, DMD, DOCK10, DOCK4, DPP4, DPT, DPYSL3, DSE, DSTN, DTNA, DUSP6,
DYRK2, ECT2, EDIL3, EDN1, EFEMP1, ENO3, EPB41L4A, ERLEC1, ETAA1, EYA4, F2R, F2RL1, FAM107B, FDFT1, FNBP1L, FSTL4, GALNT1, GBP2, GCNT1, GCNT2, GINS4, GLP2R, GMPPA, GNB4, GPSM2,
GULP1, HDLBP, HHLA2, HID1, HMGCR, HMGCS1, HPGD, HSD3B7, HTRA1, IDI1, IER3, IL1R1, INTS8, ITGA1, KANK1, KCTD20, KDELR3, KPNA2, LAMA4, LAMB1, LANCL1, LGR4, LIPH, LRRK2, LSP1,
LUM, LXN, MACROD1, MAGEA1, MAGEB17, MAGED2, MAP2K6, MAPRE2, MEGF9, MFAP1, MICA, MLPH, MMD, MNMIP1, MROH6, MSI2, MSMO1, MTUS2, MVD, MYO1G, NAV2, NCAPG, NCKAP5, NEU1, NHERF2,
NID2, NIPSNAP1, NMNAT2, NR2F1, NUB1, NUDT12, OAS1, OSGIN2, PACS1, PAQR8, PDIA5, PECAM1, PEG10, PGM2L1, PLAT, PLCXD2, PLCXD3, PLOD2, PLPP5, PNPT1, POLR3G, POPDC3, PPP1CB, PPP2R1B, PROCR,
PRXL2A, PTBP3, PTGS1, RAB13, RAC2, RFK, RGS5, RHOBTB1, RIGI, RRM2, RTN4, S100A3, SCGB3A2, SDC1, SEMA3A, SEMA3C, SEPTIN2, SERPINE2, SGK1, SH2D2A, SH3KBP1, SHTN1, SIK2, SLC12A3, SLC12A8,
SLC17A9, SLC29A1, SLC2A13, SLC39A10, SLC43A2, SLC6A6, SLCO4A1, SLITRK6, SMARCA2, SOCS5, SOD1, SOX7, SPC24, SPOCD1, SPOCK1, SRGN, SSR1, ST3GAL5, STS, SYTL2, TCN1, TFPI, TGM2, TMEM120A, TMEM214,
TMEM230, TMOD1, TNC, TNFSF15, TNXB, TOPORS, TP53INP1, TRIQK, TSPAN1, TSPAN13, TSPAN14, TUBB2A, U2SURP, UGDH, VCAN, WDFY1, WDR35, WNT7B, XAGE1A, XAGE1B, ZBED10P, ZBTB18, ZBTB38, ZCCHC24, ZNF83

Study: GSE145105
